# BRD-U60236422_WH-4-025_MCF10A_24_h_1.11_um

Organism: Homo sapiens
Source: Harmonizome dataset LINCS L1000 CMAP Signatures of Differentially Expressed Genes for Small Molecules
Set type: small molecule perturbation
Association: gene-small molecule associations by differential expression of gene following small molecule perturbation
Measurement: gene expression by L1000 assay

Increased expression (89):
- AKR1C1 (aldo-keto reductase family 1 member C1)
- MUC4 (mucin 4, cell surface associated)
- SELENBP1 (selenium binding protein 1)
- KRT6B (keratin 6B)
- RAB25 (RAB25, member RAS oncogene family)
- CFB (complement factor B)
- SPON1 (spondin 1)
- RGS1 (regulator of G protein signaling 1)
- CDH3 (cadherin 3)
- TSC22D3 (TSC22 domain family member 3)
- CD55 (CD55 molecule (Cromer blood group))
- RGS2 (regulator of G protein signaling 2)
- SERPINB3 (serpin family B member 3)
- PRR15L (proline rich 15 like)
- 1060P11.3
- CCL18 (C-C motif chemokine ligand 18)
- PCMTD2 (protein-L-isoaspartate (D-aspartate) O-methyltransferase domain containing 2)
- CLDN7 (claudin 7)
- PPL (periplakin)
- SPP1 (secreted phosphoprotein 1)
- DBN1 (drebrin 1)
- TRIM29 (tripartite motif containing 29)
- S100A7 (S100 calcium binding protein A7)
- EFNA1 (ephrin A1)
- IGFBP6 (insulin like growth factor binding protein 6)
- RARRES1 (retinoic acid receptor responder 1)
- SLC1A1 (solute carrier family 1 member 1)
- ZFAND5 (zinc finger AN1-type containing 5)
- CLDN10 (claudin 10)
- TSKU (tsukushi, small leucine rich proteoglycan)
- NMU (neuromedin U)
- SCGB1A1 (secretoglobin family 1A member 1)
- SERPINB9 (serpin family B member 9)
- LOXL1 (lysyl oxidase like 1)
- IFITM3 (interferon induced transmembrane protein 3)
- CSF2RB (colony stimulating factor 2 receptor subunit beta)
- S100A4 (S100 calcium binding protein A4)
- ID2 (inhibitor of DNA binding 2)
- AKR1C2 (aldo-keto reductase family 1 member C2)
- KLK10 (kallikrein related peptidase 10)
- PCOLCE (procollagen C-endopeptidase enhancer)
- KRT6A (keratin 6A)
- IMPA2 (inositol monophosphatase 2)
- KRT16 (keratin 16)
- SFTPB (surfactant protein B)
- PGGHG (protein-glucosylgalactosylhydroxylysine glucosidase)
- FBLN1 (fibulin 1)
- CAPN1 (calpain 1)
- GUSBP11 (GUSB pseudogene 11)
- IFI27 (interferon alpha inducible protein 27)
- IFITM1 (interferon induced transmembrane protein 1)
- H2AC6 (H2A clustered histone 6)
- NAMPT (nicotinamide phosphoribosyltransferase)
- MME (membrane metalloendopeptidase)
- SERPINB13 (serpin family B member 13)
- MUC1 (mucin 1, cell surface associated)
- SIK1 (salt inducible kinase 1)
- CD24 (CD24 molecule)
- GLRX (glutaredoxin)
- ASS1 (argininosuccinate synthase 1)
- CTSK (cathepsin K)
- SELENOP (selenoprotein P)
- SCNN1A (sodium channel epithelial 1 subunit alpha)
- SPRR1B (small proline rich protein 1B)
- PDZK1IP1 (PDZK1 interacting protein 1)
- RETREG1 (reticulophagy regulator 1)
- COL3A1 (collagen type III alpha 1 chain)
- CIAO3 (cytosolic iron-sulfur assembly component 3)
- MXRA5 (matrix remodeling associated 5)
- COL5A1 (collagen type V alpha 1 chain)
- ASPN (asporin)
- S100A9 (S100 calcium binding protein A9)
- LCN2 (lipocalin 2)
- S100A8 (S100 calcium binding protein A8)
- TNFSF10 (TNF superfamily member 10)
- SERPINB4 (serpin family B member 4)
- SLPI (secretory leukocyte peptidase inhibitor)
- IFITM2 (interferon induced transmembrane protein 2)
- SOD2 (superoxide dismutase 2)
- DEFB1 (defensin beta 1)
- BLVRB (biliverdin reductase B)
- SYNE2 (spectrin repeat containing nuclear envelope protein 2)
- THY1 (Thy-1 cell surface antigen)
- DCN (decorin)
- AKR1C3 (aldo-keto reductase family 1 member C3)
- GLUL (glutamate-ammonia ligase)
- TCFL5 (transcription factor like 5)
- PI3 (peptidase inhibitor 3)
- YPEL5 (yippee like 5)

Decreased expression (42):
- ELF5 (E74 like ETS transcription factor 5)
- SFRP1 (secreted frizzled related protein 1)
- CDC42EP3 (CDC42 effector protein 3)
- SCGB2A2 (secretoglobin family 2A member 2)
- MATN2 (matrilin 2)
- CDH2 (cadherin 2)
- PLIN2 (perilipin 2)
- MT1F (metallothionein 1F)
- CDC25A (cell division cycle 25A)
- FOSL1 (FOS like 1, AP-1 transcription factor subunit)
- TF (transferrin)
- TKTL1 (transketolase like 1)
- ASNS (asparagine synthetase (glutamine-hydrolyzing))
- CCN1 (cellular communication network factor 1)
- ALB (albumin)
- MYBL1 (MYB proto-oncogene like 1)
- SGCE (sarcoglycan epsilon)
- H4C3 (H4 clustered histone 3)
- SCGB1D2 (secretoglobin family 1D member 2)
- DHRS2 (dehydrogenase/reductase 2)
- G0S2 (G0/G1 switch 2)
- ASAP2 (ArfGAP with SH3 domain, ankyrin repeat and PH domain 2)
- PTX3 (pentraxin 3)
- SPRY2 (sprouty RTK signaling antagonist 2)
- APOB (apolipoprotein B)
- GLIPR1 (GLI pathogenesis related 1)
- THBS1 (thrombospondin 1)
- ADRB2 (adrenoceptor beta 2)
- RPS11 (ribosomal protein S11)
- HHEX (hematopoietically expressed homeobox)
- SERPINE1 (serpin family E member 1)
- PEG10 (paternally expressed 10)
- HMGA2 (high mobility group AT-hook 2)
- ELOVL2 (ELOVL fatty acid elongase 2)
- IGFBP3 (insulin like growth factor binding protein 3)
- APOH (apolipoprotein H)
- DDAH1 (dimethylarginine dimethylaminohydrolase 1)
- TMEM158 (transmembrane protein 158)
- BCAT1 (branched chain amino acid transaminase 1)
- DLC1 (DLC1 Rho GTPase activating protein)
- DUSP5 (dual specificity phosphatase 5)
- PLK1 (polo like kinase 1)
